Organism: Homo sapiens
Source: Harmonizome dataset LINCS L1000 CMAP Signatures of Differentially Expressed Genes for Small Molecules
Set type: small molecule perturbation
Association: gene-small molecule associations by differential expression of gene following small molecule perturbation
Measurement: gene expression by L1000 assay

Increased expression (97):
- 1060P11.3
- ACKR3 (atypical chemokine receptor 3)
- AKAP12 (A-kinase anchoring protein 12)
- ARMCX2 (armadillo repeat containing X-linked 2)
- ATP1B1 (ATPase Na+/K+ transporting subunit beta 1)
- ATP2B1 (ATPase plasma membrane Ca2+ transporting 1)
- ATP6V1A (ATPase H+ transporting V1 subunit A)
- BEX4 (brain expressed X-linked 4)
- CALD1 (caldesmon 1)
- CAP2 (cyclase associated actin cytoskeleton regulatory protein 2)
- CCDC92 (coiled-coil domain containing 92)
- CCNG2 (cyclin G2)
- CEP70 (centrosomal protein 70)
- CFD (complement factor D)
- CPE (carboxypeptidase E)
- CPQ (carboxypeptidase Q)
- CRISP3 (cysteine rich secretory protein 3)
- CRYAB (crystallin alpha B)
- CYBA (cytochrome b-245 alpha chain)
- DDX17 (DEAD-box helicase 17)
- DENND5A (DENN domain containing 5A)
- DUSP1 (dual specificity phosphatase 1)
- ENPP1 (ectonucleotide pyrophosphatase/phosphodiesterase 1)
- FLNB (filamin B)
- FOLR1 (folate receptor alpha)
- GAB2 (GRB2 associated binding protein 2)
- GBP2 (guanylate binding protein 2)
- GPX3 (glutathione peroxidase 3)
- GSE1 (Gse1 coiled-coil protein)
- H1-10 (H1.10 linker histone)
- H2AC6 (H2A clustered histone 6)
- HLA-DQA1 (major histocompatibility complex, class II, DQ alpha 1)
- HMOX1 (heme oxygenase 1)
- HSD17B11 (hydroxysteroid 17-beta dehydrogenase 11)
- ID4 (inhibitor of DNA binding 4)
- IFITM1 (interferon induced transmembrane protein 1)
- IFRD2 (interferon related developmental regulator 2)
- IGFBP5 (insulin like growth factor binding protein 5)
- IRF9 (interferon regulatory factor 9)
- ITM2A (integral membrane protein 2A)
- JUND (JunD proto-oncogene, AP-1 transcription factor subunit)
- KYNU (kynureninase)
- LCN2 (lipocalin 2)
- LIMCH1 (LIM and calponin homology domains 1)
- MARCHF6 (membrane associated ring-CH-type finger 6)
- MATN2 (matrilin 2)
- MB (myoglobin)
- MEF2C (myocyte enhancer factor 2C)
- MINDY1 (MINDY lysine 48 deubiquitinase 1)
- MSRB2 (methionine sulfoxide reductase B2)
- MTMR11 (myotubularin related protein 11)
- MVP (major vault protein)
- MXI1 (MAX interactor 1, dimerization protein)
- MXRA5 (matrix remodeling associated 5)
- MYLK (myosin light chain kinase)
- MYO6 (myosin VI)
- NCOA1 (nuclear receptor coactivator 1)
- NHERF1 (NHERF family PDZ scaffold protein 1)
- NR1H2 (nuclear receptor subfamily 1 group H member 2)
- NRIP1 (nuclear receptor interacting protein 1)
- NUPR1 (nuclear protein 1, transcriptional regulator)
- PBX3 (PBX homeobox 3)
- PBXIP1 (PBX homeobox interacting protein 1)
- PDLIM5 (PDZ and LIM domain 5)
- PEG3 (paternally expressed 3)
- PITX1 (paired like homeodomain 1)
- PJA2 (praja ring finger ubiquitin ligase 2)
- PLAAT4 (phospholipase A and acyltransferase 4)
- PLEKHB1 (pleckstrin homology domain containing B1)
- PNMA1 (PNMA family member 1)
- PNN (pinin, desmosome associated protein)
- POLR2E (RNA polymerase II, I and III subunit E)
- PRAF2 (PRA1 domain family member 2)
- PRKACB (protein kinase cAMP-activated catalytic subunit beta)
- PSENEN (presenilin enhancer, gamma-secretase subunit)
- PTN (pleiotrophin)
- RHOBTB3 (Rho related BTB domain containing 3)
- RHOC (ras homolog family member C)
- RIN3 (Ras and Rab interactor 3)
- RRP12 (ribosomal RNA processing 12 homolog)
- SCAND1 (SCAN domain containing 1)
- SCUBE2 (signal peptide, CUB domain and EGF like domain containing 2)
- SELENOP (selenoprotein P)
- SERF2 (small EDRK-rich factor 2)
- SHC1 (SHC adaptor protein 1)
- SOX4 (SRY-box transcription factor 4)
- SULT1A1 (sulfotransferase family 1A member 1)
- TCTN1 (tectonic family member 1)
- TMEM259 (transmembrane protein 259)
- TMT1A (thiol methyltransferase 1A)
- TPP1 (tripeptidyl peptidase 1)
- TSPAN1 (tetraspanin 1)
- TTC39A (tetratricopeptide repeat domain 39A)
- VAT1 (vesicle amine transport 1)
- WNT5A (Wnt family member 5A)
- XIST (X inactive specific transcript)
- ZMAT3 (zinc finger matrin-type 3)

Decreased expression (93):
- EGR2 (early growth response 2)
- POPDC3 (popeye domain cAMP effector 3)
- STK17A (serine/threonine kinase 17a)
- SPARC (secreted protein acidic and cysteine rich)
- NOP56 (NOP56 ribonucleoprotein)
- MAD2L1 (mitotic arrest deficient 2 like 1)
- DUSP6 (dual specificity phosphatase 6)
- TMEM97 (transmembrane protein 97)
- LGALS3 (galectin 3)
- NUSAP1 (nucleolar and spindle associated protein 1)
- CORO1A (coronin 1A)
- PCLAF (PCNA clamp associated factor)
- SDHB (succinate dehydrogenase complex iron sulfur subunit B)
- CTSH (cathepsin H)
- HSPD1 (heat shock protein family D (Hsp60) member 1)
- ENPP2 (ectonucleotide pyrophosphatase/phosphodiesterase 2)
- LUM (lumican)
- CCNF (cyclin F)
- GRWD1 (glutamate rich WD repeat containing 1)
- NETO2 (neuropilin and tolloid like 2)
- LDHB (lactate dehydrogenase B)
- IGFBP7 (insulin like growth factor binding protein 7)
- DUSP4 (dual specificity phosphatase 4)
- CD24 (CD24 molecule)
- HSP90AA1 (heat shock protein 90 alpha family class A member 1)
- COL6A1 (collagen type VI alpha 1 chain)
- PTPN12 (protein tyrosine phosphatase non-receptor type 12)
- BAZ1A (bromodomain adjacent to zinc finger domain 1A)
- DKK1 (dickkopf Wnt signaling pathway inhibitor 1)
- ITGB5 (integrin subunit beta 5)
- RAB13 (RAB13, member RAS oncogene family)
- YBX1 (Y-box binding protein 1)
- PNP (purine nucleoside phosphorylase)
- DDX3Y (DEAD-box helicase 3 Y-linked)
- COL6A3 (collagen type VI alpha 3 chain)
- HSPA8 (heat shock protein family A (Hsp70) member 8)
- HSPH1 (heat shock protein family H (Hsp110) member 1)
- YKT6 (YKT6 vesicular SNARE protein)
- TMEM243 (transmembrane protein 243)
- TOP2A (DNA topoisomerase II alpha)
- ESF1 (ESF1 nucleolar pre-rRNA processing protein)
- IGHM (immunoglobulin heavy constant mu)
- PHLDA2 (pleckstrin homology like domain family A member 2)
- BIRC5 (baculoviral IAP repeat containing 5)
- SNRPB (small nuclear ribonucleoprotein polypeptides B and B1)
- MAP2K3 (mitogen-activated protein kinase kinase 3)
- SLC5A3 (solute carrier family 5 member 3)
- VIM (vimentin)
- SLC16A3 (solute carrier family 16 member 3)
- S100A8 (S100 calcium binding protein A8)
- SPINK1 (serine peptidase inhibitor Kazal type 1)
- TUBA4A (tubulin alpha 4a)
- DUSP2 (dual specificity phosphatase 2)
- ANP32E (acidic nuclear phosphoprotein 32 family member E)
- FKBP11 (FKBP prolyl isomerase 11)
- PRPS2 (phosphoribosyl pyrophosphate synthetase 2)
- CEMIP2 (cell migration inducing hyaluronidase 2)
- FGFR2 (fibroblast growth factor receptor 2)
- DEK (DEK proto-oncogene)
- TCL1A (TCL1 family AKT coactivator A)
- UBE2C (ubiquitin conjugating enzyme E2 C)
- ADO (2-aminoethanethiol dioxygenase)
- TFF3 (trefoil factor 3)
- NT5E (5'-nucleotidase ecto)
- NBL1 (NBL1, DAN family BMP antagonist)
- AQP3 (aquaporin 3 (Gill blood group))
- TLR4 (toll like receptor 4)
- S100A9 (S100 calcium binding protein A9)
- CD320 (CD320 molecule)
- RAN (RAN, member RAS oncogene family)
- EBP (EBP cholestenol delta-isomerase)
- SRGN (serglycin)
- TMPO (thymopoietin)
- FABP5 (fatty acid binding protein 5)
- CXCL1 (C-X-C motif chemokine ligand 1)
- RRBP1 (ribosome binding protein 1)
- XPO7 (exportin 7)
- POLE2 (DNA polymerase epsilon 2, accessory subunit)
- PSMA2 (proteasome 20S subunit alpha 2)
- PCNA (proliferating cell nuclear antigen)
- KPNA2 (karyopherin subunit alpha 2)
- NRN1 (neuritin 1)
- PSMG1 (proteasome assembly chaperone 1)
- FOSL1 (FOS like 1, AP-1 transcription factor subunit)
- PLCB4 (phospholipase C beta 4)
- EIF1AY (eukaryotic translation initiation factor 1A Y-linked)
- FASTKD5 (FASTK mitochondrial RNA regulator 5)
- CST7 (cystatin F)
- CKS2 (CDC28 protein kinase regulatory subunit 2)
- STMN1 (stathmin 1)
- CDC20 (cell division cycle 20)
- RPS4Y1 (ribosomal protein S4 Y-linked 1)
- COL4A2 (collagen type IV alpha 2 chain)

Gene list: BRD-K09951645_dabrafenib_A375_24_h_1.11_um
